Gene list: LJP008 A375 24H-I-BET-1.11
Species: Homo sapiens
Database: Enrichr library LINCS L1000 Chem Pert
Set type: genes differentially expressed after treatment with a drug or compound
Resource: https://clue.io/

Up-regulated or higher (83):
- ABCA1 (ATP binding cassette subfamily A member 1)
- ALCAM (activated leukocyte cell adhesion molecule)
- ALDH2 (aldehyde dehydrogenase 2 family member)
- ALDOA (aldolase, fructose-bisphosphate A)
- AOC1 (amine oxidase copper containing 1)
- ATF3 (activating transcription factor 3)
- ATP1B1 (ATPase Na+/K+ transporting subunit beta 1)
- BASP1 (brain abundant membrane attached signal protein 1)
- BBLN (bublin coiled coil protein)
- BNIP3 (BCL2 interacting protein 3)
- BNIP3L (BCL2 interacting protein 3 like)
- C4BPA (complement component 4 binding protein alpha)
- CCN2 (cellular communication network factor 2)
- CD24 (CD24 molecule)
- CD9 (CD9 molecule)
- CDKN1A (cyclin dependent kinase inhibitor 1A)
- CEMIP2 (cell migration inducing hyaluronidase 2)
- CH25H (cholesterol 25-hydroxylase)
- CKM (creatine kinase, M-type)
- CLGN (calmegin)
- CPA3 (carboxypeptidase A3)
- CRISPLD2 (cysteine rich secretory protein LCCL domain containing 2)
- CTSK (cathepsin K)
- CXADR (CXADR cell adhesion molecule)
- DDX3Y (DEAD-box helicase 3 Y-linked)
- DUSP5 (dual specificity phosphatase 5)
- EFNB2 (ephrin B2)
- EIF1AY (eukaryotic translation initiation factor 1A Y-linked)
- ENAH (ENAH actin regulator)
- EPHX1 (epoxide hydrolase 1)
- ETV1 (ETS variant transcription factor 1)
- FGFR3 (fibroblast growth factor receptor 3)
- FGG (fibrinogen gamma chain)
- FOXN3 (forkhead box N3)
- GADD45B (growth arrest and DNA damage inducible beta)
- GDI1 (GDP dissociation inhibitor 1)
- GEM (GTP binding protein overexpressed in skeletal muscle)
- GREM1 (gremlin 1, DAN family BMP antagonist)
- H1-2 (H1.2 linker histone, cluster member)
- H2AC6 (H2A clustered histone 6)
- H2BC12 (H2B clustered histone 12)
- H2BC12L (H2B clustered histone 12 like)
- H2BC5 (H2B clustered histone 5)
- H2BC6 (H2B clustered histone 6)
- H2BC9 (H2B clustered histone 9)
- ID1 (inhibitor of DNA binding 1)
- IFI6 (interferon alpha inducible protein 6)
- ITGA4 (integrin subunit alpha 4)
- KDM5D (lysine demethylase 5D)
- LAMP3 (lysosome associated membrane protein 3)
- LCN2 (lipocalin 2)
- MAP4K4 (mitogen-activated protein kinase kinase kinase kinase 4)
- MARCKSL1 (MARCKS like 1)
- MYO6 (myosin VI)
- NDNF (neuron derived neurotrophic factor)
- NR4A1 (nuclear receptor subfamily 4 group A member 1)
- NR4A2 (nuclear receptor subfamily 4 group A member 2)
- NR4A3 (nuclear receptor subfamily 4 group A member 3)
- PAPSS1 (3'-phosphoadenosine 5'-phosphosulfate synthase 1)
- PCDH9 (protocadherin 9)
- PELI1 (pellino E3 ubiquitin protein ligase 1)
- PLPP3 (phospholipid phosphatase 3)
- PODXL (podocalyxin like)
- PRKCQ (protein kinase C theta)
- RGCC (regulator of cell cycle)
- RHOV (ras homolog family member V)
- RPS4Y1 (ribosomal protein S4 Y-linked 1)
- RRAD (RRAD, Ras related glycolysis inhibitor and calcium channel regulator)
- SIK1 (salt inducible kinase 1)
- SLC1A4 (solute carrier family 1 member 4)
- SPTSSA (serine palmitoyltransferase small subunit A)
- TIMP3 (TIMP metallopeptidase inhibitor 3)
- TLE1 (TLE family member 1, transcriptional corepressor)
- TNNC1 (troponin C1, slow skeletal and cardiac type)
- TUBA1A (tubulin alpha 1a)
- UCP2 (uncoupling protein 2)
- UGT2B17 (UDP glucuronosyltransferase family 2 member B17)
- VAT1 (vesicle amine transport 1)
- VSNL1 (visinin like 1)
- WDTC1 (WD and tetratricopeptide repeats 1)
- ZBTB18 (zinc finger and BTB domain containing 18)
- ZFP36 (ZFP36 zinc finger CCCH-type)
- ZNF185 (zinc finger protein 185 with LIM domain)

Down-regulated or lower (75):
- HS3ST1 (heparan sulfate-glucosamine 3-sulfotransferase 1)
- ANXA1 (annexin A1)
- RPS11 (ribosomal protein S11)
- MXRA5 (matrix remodeling associated 5)
- REXO2 (RNA exonuclease 2)
- SFRP1 (secreted frizzled related protein 1)
- COL4A2 (collagen type IV alpha 2 chain)
- PTGIS (prostaglandin I2 synthase)
- SLC16A1 (solute carrier family 16 member 1)
- SPR (sepiapterin reductase)
- CXCL6 (C-X-C motif chemokine ligand 6)
- FKBP11 (FKBP prolyl isomerase 11)
- IFITM2 (interferon induced transmembrane protein 2)
- KRT18 (keratin 18)
- GBP2 (guanylate binding protein 2)
- IFITM3 (interferon induced transmembrane protein 3)
- MYLK (myosin light chain kinase)
- GOLGA8A (golgin A8 family member A)
- ANXA10 (annexin A10)
- FAM30A (family with sequence similarity 30 member A)
- TNFAIP2 (TNF alpha induced protein 2)
- KRT19 (keratin 19)
- CCDC86 (coiled-coil domain containing 86)
- PRKACB (protein kinase cAMP-activated catalytic subunit beta)
- CNN1 (calponin 1)
- N4BP2L2 (NEDD4 binding protein 2 like 2)
- KRT5 (keratin 5)
- ALDH1A3 (aldehyde dehydrogenase 1 family member A3)
- MRPL19 (mitochondrial ribosomal protein L19)
- STC2 (stanniocalcin 2)
- JADE2 (jade family PHD finger 2)
- HSPB1 (heat shock protein family B (small) member 1)
- BACE2 (beta-secretase 2)
- KRT17 (keratin 17)
- KRT14 (keratin 14)
- NDUFAF4 (NADH:ubiquinone oxidoreductase complex assembly factor 4)
- HLA-DPA1 (major histocompatibility complex, class II, DP alpha 1)
- HLA-DQB1 (major histocompatibility complex, class II, DQ beta 1)
- SORBS3 (sorbin and SH3 domain containing 3)
- HOXC6 (homeobox C6)
- CD163 (CD163 molecule)
- PICALM (phosphatidylinositol binding clathrin assembly protein)
- ZNF83 (zinc finger protein 83)
- PSMB8 (proteasome 20S subunit beta 8)
- P3H2 (prolyl 3-hydroxylase 2)
- KCTD12 (potassium channel tetramerization domain containing 12)
- GOLGA8B (golgin A8 family member B)
- MOK (MOK protein kinase)
- LTF (lactotransferrin)
- LOX (lysyl oxidase)
- RPIA (ribose 5-phosphate isomerase A)
- KRT8 (keratin 8)
- KRT23 (keratin 23)
- CXCL8 (C-X-C motif chemokine ligand 8)
- IGHM (immunoglobulin heavy constant mu)
- IFRD2 (interferon related developmental regulator 2)
- ELOVL6 (ELOVL fatty acid elongase 6)
- CCNB1IP1 (cyclin B1 interacting protein 1)
- TPM1 (tropomyosin 1)
- CHEK2 (checkpoint kinase 2)
- TNFRSF11B (TNF receptor superfamily member 11b)
- HLA-DMA (major histocompatibility complex, class II, DM alpha)
- IGKC (immunoglobulin kappa constant)
- SLC5A6 (solute carrier family 5 member 6)
- ANGPT1 (angiopoietin 1)
- BCAT1 (branched chain amino acid transaminase 1)
- CXCL5 (C-X-C motif chemokine ligand 5)
- TNFAIP6 (TNF alpha induced protein 6)
- POSTN (periostin)
- KRT7 (keratin 7)
- XIST (X inactive specific transcript)
- PYCR1 (pyrroline-5-carboxylate reductase 1)
- BST2 (bone marrow stromal cell antigen 2)
- CD59 (CD59 molecule (CD59 blood group))
- RBP4 (retinol binding protein 4)
